Diphenhydramine_NCI-H2347
Homo sapiens, Harmonizome dataset Tahoe Therapeutics Tahoe 100M Perturbation Atlas

Diphenhydramine perturbation in NCI-H2347 cell line (Tahoe Therapeutics)

Set type: drug perturbation
Association: gene-drug perturbation associations by differential expression of gene following drug perturbation
Measurement: gene expression by RNA-seq

Increased expression (100):
- FN1 (fibronectin 1)
- FTH1 (ferritin heavy chain 1)
- ERRFI1 (ERBB receptor feedback inhibitor 1)
- NDRG1 (N-myc downstream regulated 1)
- IGFBP3 (insulin like growth factor binding protein 3)
- LAMB3 (laminin subunit beta 3)
- NAMPT (nicotinamide phosphoribosyltransferase)
- LAMC2 (laminin subunit gamma 2)
- TMSB4X (thymosin beta 4 X-linked)
- ERO1A (endoplasmic reticulum oxidoreductase 1 alpha)
- ARRDC3 (arrestin domain containing 3)
- MYH9 (myosin heavy chain 9)
- MBOAT2 (membrane bound glycerophospholipid O-acyltransferase 2)
- PLOD2 (procollagen-lysine,2-oxoglutarate 5-dioxygenase 2)
- CTSB (cathepsin B)
- FAM13A (family with sequence similarity 13 member A)
- ELL2 (elongation factor for RNA polymerase II 2)
- ASPH (aspartate beta-hydroxylase)
- KDM3A (lysine demethylase 3A)
- PJA2 (praja ring finger ubiquitin ligase 2)
- MSN (moesin)
- SLC5A3 (solute carrier family 5 member 3)
- GRB10 (growth factor receptor bound protein 10)
- TRIO (trio Rho guanine nucleotide exchange factor)
- TOP1 (DNA topoisomerase I)
- LMO7 (LIM domain 7)
- SPTBN1 (spectrin beta, non-erythrocytic 1)
- DSPP (dentin sialophosphoprotein)
- TSC22D2 (TSC22 domain family member 2)
- SEMA3B (semaphorin 3B)
- HIF1A (hypoxia inducible factor 1 subunit alpha)
- BNIP3L (BCL2 interacting protein 3 like)
- EIF4G2 (eukaryotic translation initiation factor 4 gamma 2)
- UBA6 (ubiquitin like modifier activating enzyme 6)
- HSP90B1 (heat shock protein 90 beta family member 1)
- SFTPA2 (surfactant protein A2)
- STAT1 (signal transducer and activator of transcription 1)
- MAL2 (mal, T cell differentiation protein 2)
- AHNAK2 (AHNAK nucleoprotein 2)
- NRIP1 (nuclear receptor interacting protein 1)
- VEGFA (vascular endothelial growth factor A)
- NPM1 (nucleophosmin 1)
- NFKBIZ (NFKB inhibitor zeta)
- EZR (ezrin)
- ADAR (adenosine deaminase RNA specific)
- PLEC (plectin)
- RNF145 (ring finger protein 145)
- YWHAZ (tyrosine 3-monooxygenase/tryptophan 5-monooxygenase activation protein zeta)
- ITGB1 (integrin subunit beta 1)
- DHX15 (DEAH-box helicase 15)
- MKI67 (marker of proliferation Ki-67)
- MCTP2 (multiple C2 and transmembrane domain containing 2)
- H1-0 (H1.0 linker histone)
- ARHGAP29 (Rho GTPase activating protein 29)
- SLTM (SAFB like transcription modulator)
- RNF19A (ring finger protein 19A, RBR E3 ubiquitin protein ligase)
- ZFP36L1 (ZFP36 like 1 zinc finger CCCH-type)
- BZW1 (basic leucine zipper and W2 domains 1)
- TPR (translocated promoter region, nuclear basket protein)
- TXNIP (thioredoxin interacting protein)
- HS3ST1 (heparan sulfate-glucosamine 3-sulfotransferase 1)
- ESYT2 (extended synaptotagmin 2)
- DDX3X (DEAD-box helicase 3 X-linked)
- CD46 (CD46 molecule)
- BNIP3 (BCL2 interacting protein 3)
- HP1BP3 (heterochromatin protein 1 binding protein 3)
- FLNA (filamin A)
- MSMO1 (methylsterol monooxygenase 1)
- PGK1 (phosphoglycerate kinase 1)
- MATR3 (matrin 3)
- P4HA1 (prolyl 4-hydroxylase subunit alpha 1)
- LAMA4 (laminin subunit alpha 4)
- RAD23B (RAD23 nucleotide excision repair protein B)
- TOP2B (DNA topoisomerase II beta)
- KLF7 (KLF transcription factor 7)
- CLIC1 (CLIC family member 1)
- ATP2B4 (ATPase plasma membrane Ca2+ transporting 4)
- ANXA5 (annexin A5)
- PRELID2 (PRELI domain containing 2)
- DUSP10 (dual specificity phosphatase 10)
- SF3B1 (splicing factor 3b subunit 1)
- HOOK2 (hook microtubule tethering protein 2)
- MIER1 (MIER1 transcriptional regulator)
- SLC20A1 (solute carrier family 20 member 1)
- TES (testin LIM domain protein)
- RPS3A (ribosomal protein S3A)
- ABCA1 (ATP binding cassette subfamily A member 1)
- FHIT (fragile histidine triad diadenosine triphosphatase)
- CTNNA1 (catenin alpha 1)
- EREG (epiregulin)
- FNDC3B (fibronectin type III domain containing 3B)
- KDM1A (lysine demethylase 1A)
- BHLHE40 (basic helix-loop-helix family member e40)
- TFG (trafficking from ER to golgi regulator)
- FAM3C (FAM3 metabolism regulating signaling molecule C)
- ARHGAP10 (Rho GTPase activating protein 10)
- CENPF (centromere protein F)
- CCNY (cyclin Y)
- RBM39 (RNA binding motif protein 39)
- PPP1CB (protein phosphatase 1 catalytic subunit beta)

Decreased expression (100):
GAPDH FTL POTEF PTMA TMSB10 ACTG1 UBC ZSWIM6 PABPC1 HSPA5 S100A6 SAMD4A EXT1 TPT1 HMGA1 RPS13 LPP RPL8 RPL34 RPL23 RPLP1 RPS8 RPS27A RPS3 S100A10
RAB7A RPS23 ASH1L GNAS RPLP0 ALCAM RPS29 RPLP2 ARIH1 CCND1 ANKRD17 RPL9 HNRNPC VCL PDLIM5 WASF2 ZFAND3 EIF1 RPL5 ARID4B NUFIP2 VIM RPL35A RPS25 RPL19
SEC31A RPL27A ARHGAP20 CDK13 PKM FBXO32 RPL32 CCNI PALLD RPL28 SLC38A1 MYO1E DTNA RPS6 ERBIN RPL15 INTS6 GNB1 RHOA EEF1D NEDD4L RPL31 USP53 ABL2 TM4SF1
MCL1 ABTB2 BLZF1 CTSD RPS19 ARF4 RPL37A LOC112694756 ZNF207 RABGEF1 RPS10 TIMP2 TTC3 KRT7 FNIP1 BAZ1A FBXO34 CALR RPS12 EGR1 UBE2H RPS5 MED13 OCLN RAB5A
